Set: P2RY2 knockdown 96h HEPG2
Species: Homo sapiens
Database: Enrichr library L1000 Kinase and GPCR Perturbations
Set type: genes differentially expressed after knockdown, knockout, mutation or overexpression of the named gene
Resource: https://clue.io/

Up-regulated or higher (300):
AANAT, ABHD8, ABL2, ACLY, ACTR1B, ADCY1, AGFG2, AGRP, AKAP4, ALOXE3, AMN, ANKMY1, APC2, APOBEC3F, ARFGEF2, ARL4D, ARSD, ATP6V0A2, ATXN3, ATXN3L, B3GALT4, BAIAP2, BCL2, BIN3-IT1, BMP3,
BRF1, BTBD7, C5AR2, CACNA1B, CAPN10, CCDC134, CCDC33, CCDC40, CCDC70, CCT8L2, CDC25C, CDK13, CDKL2, CDKN2D, CEP152, CES1P1, CFAP410, CHD7, CHRNE, CHST8, CLDN11, CLSTN3, COQ8A, CPLANE2, CPNE6,
CRADD, CRYBB3, CRYGC, CSNK1G1, CT62, CTIF, CYP2R1, DCAF13, DCAF4, DCAKD, DGKQ, DHX58, DLGAP4, DNAAF8, DRD3, DRD4, DYRK1A, EBAG9, EDA, EDN2, EFCAB11, ENTPD2, EPHA1, ERG28, EVPL,
EVX1, FAM182A, FAM182B, FBXL12, FBXO24, FER1L4, FETUB, FFAR3, FGF17, FGF18, FGF8, FLT3LG, FN3K, FNDC11, FOXB1, FOXD3, FOXL1, FOXP3, FOXRED2, FSCN2, FUZ, GAPDHS, GDF11, GFOD1, GGTLC2,
GJB3, GJC2, GLP1R, GLP2R, GOLGA2P5, GON4L, GPR20, GPR25, GPR37L1, GRTP1, H1-1, H2AC15, HDAC6, HEXA-AS1, HIC1, HOXB9, HOXD12, HOXD9, HP1BP3, HTR7P1, IBA57, IFNA6, IGFALS, IGHG1, IGLV6-57,
IKZF1, IL11, INPP5B, INSL6, IRGC, IZUMO4, JAK3, JRK, KCND1, KCNF1, KCNG2, KCNQ3, KEAP1, KERA, KIAA0087, KMT5A, KRT19P2, KRT8P12, L3MBTL1, LCMT2, LFNG, LHX5, LINC00115, LINC02249, LMTK2,
LMX1B, LOC100129648, LOC646934, LOC729799, LPAL2, LRRC3, LSS, LTB4R2, LY9, LYZL6, MAST1, MATN4, MC3R, MED14, MGAT5, MIS12, MKRN7P, MOS, MRPS11, MTHFR, MTHFSD, MTNR1B, MTR, MUSK, N4BP2L1,
NAB1, NBR2, NCOR2, NECTIN1, NEU2, NGF, NKX2-8, NOP14-AS1, NOS2, NPAS1, NPC1, NPFFR1, NPHP4, NPHS1, NR1I2, NR6A1, NRL, NRP2, NSDHL, NT5M, NTN3, OGFOD2, OPA3, OR10C1, OSBPL7,
OTUD4, OTUD7B, PANX1, PBRM1, PCDH1, PCDHA5, PCDHB11, PCDHB13, PCYT1B, PDE3A, PFKFB4, PIWIL1, PIWIL2, PLEKHH3, POLG, POU3F4, PPY2P, PRDM16, PRDM9, PRKN, PRRG4, PRX, PTPN21, PTPRT, PYCR3,
QPCTL, QTGAL, RABEP2, RBMXL2, RBP3, REPS1, RFXAP, RLBP1, ROS1, SACK1E, SAP30L, SARDH, SC5D, SCAND2P, SCT, SCTR, SDK2, SEC14L4, SFI1, SFRP5, SH2D3C, SH3BP2, SHH, SLC24A1, SLC26A1,
SLC35H1, SLC6A11, SLC6A13, SNTB1, SNTB2, SPATA1, SPEF1, SPTLC3, ST3GAL2, ST3GAL4, ST7, STAM2, SUPT20H, SUPT7L, SYT12, TAAR5, TAF4, TAOK2, TEDAR, THNSL1, TKFC, TNP1, TONSL, TRIM52, TTC22,
TTLL5, TTTY2, UBC, VPS53, WDR59, WFS1, XCR1, XYLB, YAP1, ZBTB14, ZCCHC14, ZFP2, ZKSCAN5, ZNF10, ZNF136, ZNF205-AS1, ZNF224, ZNF254, ZNF355P, ZNF550, ZNF571, ZNF614, ZNF8, ZSCAN12, ZXDB

Down-regulated or lower (300):
ASIC1 RPL23AP7 PTPRJ INTS15 CPNE7 TFAP4 RPL21 HPS1 KRT38 BCL9 PMF1 ATP6V1G2 HSPA9 SCLY NOC4L NUFIP1 FGF12 ZIC4 EEF1AKMT3 ANKRD26 PABPN1 FAM66D INTS11 OCRL ATP6V0A1
SLC25A17 ATP5MC2 GBF1 RPL27 DESI1 ERI3 RPL41 ADGRL1 COPE BCKDHA CBL CSDE1 OR7C2 PPP3CB ABCF2 PAX9 PI4KB TTC12 EXOSC2 B3GAT1 RNF2 OR7A5 RNF40 RPS3A MBTPS2
ZNF197 MYO16 GDF5 HSPBAP1 OCLM FPR1 CUEDC2 ECSIT USP24 PA2G4 ZNF287 LUC7L2 KIAA0319 HRH2 CDC27 OSM GPR12 MIER2 PPARA DUS2 HECW1 CRYGB CHCHD3 ZNF639 RPS23
DNAJA3 MYO5A CLASP2 FCAR CNTNAP3B MRPL24 TAT ICA1 RPSA DPH5 ADAM22 POM121L2 RASSF8 SIRT6 ATF7 RRP15 GAPDH IL17RC CLEC4E NAGLU RAD23A MFF SMG6 ANKRD34C GIPR
SIPA1 LINC01963 PSMD5 HUS1 OMG OR2S2 ATG7 KIR2DS5 BNIP1 VDAC3 CYRIB FAM204A RPS9 RPL7A SZRD1 ZNF324 RPL15 HOXC11 EIF4G3 ATP5F1B ASB1 LMF2 MDH2 RBFA WDTC1
PACC1 LATS1 RABL3 ZNF395 ADARB2 BTRC PRKRIP1 LRRTM2 PCNP UBOX5 CNGB3 GSK3A FBXO40 RPS18 GOLGA1 LRP1 KIR2DL2 COX10 SNAPC4 GPR45 ERCC8 PCDHGA9 MAP4 MINK1 ZNRF4
EPN2 NTNG1 GABRG3 ZNF609 CSF2 DDX28 CEACAM4 EIF2B3 RPLP0 ZFP37 BRD7P3 MAP7D3 HMGXB3 USP15 RITA1 ARMH3 MECR PKD2L1 KIR3DL3 PLEKHO2 NIPSNAP2 RPS15A SIRPB1 RPS19 SRF
RPS13 FAM234B FBXW10B HOXC13 GPR173 HNRNPD RANBP10 FAM120A RPL32 RPS10 ACO2 STX8 COPZ1 NDUFB8 GSN-AS1 NOS1 AGTPBP1 RRP12 PCYT1A RPL9 TBC1D22A HFE PPP1CB RPL37 MEPE
UTP25 EEF1A1 KPNA1 LRCH3 AGK HAP1 EIPR1 GRIK2 ANP32A ST7L FLJ11710 PDE6A MKRN3 CAMK2N1 FASTK NLGN3 MRPS18C ZCCHC4 APTX SIGLEC7 BLTP3B MAS1 HNRNPA3P1 SCN4A ACAP2
METTL1 MAGOH2P RUBCN RNLS VARS1 TMEM183A ACTR8 EXOSC5 TWF1 EPS15L1 HCLS1 MRPS10 NEUROD4 MBD3 SPTBN4 DPF3 ARHGEF5 SLC5A7 CEACAM3 CACTIN OR52A1 CAMTA2 MYBBP1A NRXN1 SORBS1
MADD RAB7A NAV3 AFF2 ANKEF1 CACNG5 ZNF460 GPR137 RPL5 CXCR1 RAD50 NSFL1C CYP2U1 LILRA6 ACKR5 TRAP1 FARSA PPFIA3 VPS45 SMAD5 OSBPL10 FASTKD4 DNAJB12 CFL1 FAH
COQ3 KCNC1 IKZF2 HDAC3 DNAJC11 MED27 SSNA1 RPS29 RPL7 FNDC4 SP2 RARB TSR3 NDUFA5 RPS4X LTA4H POLDIP2 CHUK HLA-DRB6 KIR2DL5A PGM5 ZNF770 SNX27 SLC25A6 CIB2
